Set: Benzopurpurin-4B
Species: Homo sapiens
Database: Enrichr library LINCS L1000 Chem Pert Consensus Sigs
Set type: genes differentially expressed after treatment with a drug or compound
Resource: https://maayanlab.cloud/sigcom-lincs/#/Download

Up-regulated or higher (243):
NR2F1, SNX7, LPAR6, PELO, AKR1C3, BCAM, MTUS1, CD58, CUTC, NUSAP1, WAC, ATAD2, RDX, NEFH, POSTN, EXT1, PDE8B, CADM1, NUP85, CD200, LMO3, CYB5A, CITED2, ACSL1, HSPA14,
ACYP2, RND3, MRPL33, UGCG, TIMM17A, YME1L1, PLPP3, CDC42EP3, STAM, PIK3CA, CXCL9, CCNA2, GBP1, IDO1, KLHDC3, LAMA5, C4BPB, TCF7L1, SDC2, MICALL1, CYC1, CCN3, SCO2, MTPAP, CKB,
NECTIN3, SMAD1, TMEM126B, FCN3, IGSF3, AGT, ALB, SMYD2, CHN1, GPX3, SFTPA2, HSD17B6, IL32, ELOVL4, HHEX, EXOSC4, CYP26B1, TBL1XR1, FANCL, LGALS2, CX3CL1, APOC3, RAB32, S100A4, RAD51C,
PRC1, FOLR1, TIMM9, TNFSF10, MKNK1, HOPX, DLC1, CRIP2, DNTTIP2, SC5D, ARHGEF3, CLCA2, TMT1A, PEG10, BIRC5, ITGA3, HYAL1, PLPP1, GOT1, RIMS3, ARHGAP29, TPD52L1, NDUFS4, ADGRL2, KRT7,
GEMIN6, FARP1, AQP3, NREP, VCAM1, DMD, SMUG1, VSNL1, FASTKD3, TBC1D9, ANKRD46, TSPYL5, ZNF512B, CCDC47, TMEM135, EFR3A, TSPAN7, KIF23, KIF5B, CKS1B, NDUFS1, YES1, LAMP3, CCNE2, PTGER4,
TNFAIP1, ADCY9, COPS2, FN1, FHL1, GATA3, DYNLT1, OIP5, CXCL13, TMSB15A, ADGRF5, TM2D1, TFEC, SAC3D1, FABP4, PRSS21, CTNND1, CCNB2, RAB29, DNAJA3, NTAN1, AZGP1, CHRNA1, TRIB2, GOLT1B,
NDFIP1, PIEZO1, IER3, CAV2, MGP, ADARB1, ATP6V1D, PLK2, MRTFB, CYCS, TAGLN, TNC, FUT1, AKR1C1, PALLD, GIMAP6, NGRN, GBP2, TRAT1, FANCI, TIMP3, FLRT3, PHACTR2, PLCB1, TACSTD2,
HAUS3, LIMCH1, THEM6, TRAPPC3, SPTSSA, ZNF22, SOCS1, SFTPB, MSRB1, EAPP, ATG5, CPE, MPZL2, SOSTDC1, ASPM, TSPAN12, MAP2, CXCL10, AKR1C2, SVIL, PMM2, RAI14, ABCG1, NDRG2, MRPL13,
KCNJ8, TM2D3, ANGPT1, EPS8, CHST2, CNN3, PNO1, VPS28, CHI3L2, MFN1, PAFAH1B1, SRP72, KRT16, RPS6KC1, SNAPC5, CUL2, PXDC1, NDRG3, RAD23A, NMD3, SYCP2, PDSS1, RRS1, PRPF18, TBC1D4,
KRT17, RNF128, E2F8, MRPL15, ITGAE, MREG, SLC33A1, SERPINB5, MRPS7, RRP15, HACD1, CX3CR1, EN1, ST3GAL6, MCM10, TRMT11, PEX3, MSH2

Down-regulated or lower (244):
ACSL5, ADA2, ADD3, ADGRG2, AEBP1, AK4, AKR7A2, ALDH5A1, AMMECR1, AMPD3, ANO1, AOC1, APOD, AQP9, ATP10B, ATP8B1, AXL, B4GALT4, BBX, BEX1, BLNK, BPGM, BRD2, BTG1, CASP2,
CD14, CD99, CDH17, CEACAM5, CEACAM7, CFB, CHMP4A, CHST15, CLCA1, CLDN10, CLEC11A, CLIC1, CLTB, CNOT4, COL14A1, COL5A1, COL6A2, COMP, CPM, CREB3L1, CRISPLD2, CTSK, CTSS, CTSZ, CXCL5,
CXCL8, CYBA, CYBB, CYP39A1, DACT1, DCN, DDIT4, DDX3Y, DEFB1, DLK1, DMBT1, DPEP1, DUSP1, ECM1, EEF2, EIF1AY, EIF2S3, EIF3F, EIF5A, EPHB2, ERP29, EVC, F13A1, F3, FCGBP,
FERMT1, FGFR1, FOXL2, FPGS, GALC, GALNT12, GAS1, GATA6, GCNT3, GFPT2, GLG1, GMDS, GPATCH8, GPX1, GREB1, GYPC, HACD2, HAUS2, HCLS1, HERPUD1, HMOX1, HNRNPC, HNRNPM, HSPA5, IFI27,
IFI6, IFITM1, IFITM2, IFITM3, IGFBP6, IGLL1, IRF7, ISLR, KCNJ2, KDM5D, KIAA0753, KLF2, KLF5, KLK10, KLK11, KRT19, KRT20, L1TD1, LAMA2, LAMP5, LCN2, LEFTY1, LGALS4, LGALS9, LGR5,
LPIN1, LXN, MAN1C1, MDK, MISP, MKNK2, MKRN1, MLC1, MMP11, MMP7, MRC2, MSN, MSX1, MUC2, MUC4, MUC5B, MX1, MXRA5, MYB, NADSYN1, NANOG, NAP1L1, NDN, NFASC, NID2,
NR1D2, NT5E, NUCB2, OAS1, OAZ1, OLFM4, OXA1L, PCSK5, PDGFRL, PDZD8, PDZK1IP1, PEG3, PENK, PER2, PF4, PFKFB3, PKP2, PLAT, PLCB4, PPBP, PRKAR2B, PSAP, PSAT1, PTBP1, PTCH1,
PTGIS, PTGS1, PTPRN2, PYCARD, QPCT, RAB11FIP1, RARRES1, RASSF2, RBM34, RBP1, RCN1, REG1A, RNASE1, RPS4Y1, RSAD2, S100A8, SARAF, SERPINA3, SERPINB2, SERPINB9, SERPINE2, SFPQ, SFRP1, SFRP4, SLC12A2,
SLC16A3, SLC16A6, SLC2A3, SLC39A8, SLC7A5, SOX17, SPINK1, SPINK4, SRC, SSR4, STC1, STEAP3, STK10, SYBU, TAC1, TCN1, TENT5A, TFCP2L1, TFF1, TFF3, THBS2, TMC5, TMEM255A, TMF1, TNFAIP3,
TPPP3, TRANK1, TSC22D3, TUBB6, TXNIP, TXNL4B, USP9Y, VDAC1, VPREB1, WIPF1, XK, XPO7, ZBTB38, ZC3HAV1, ZMYND8, ZNF160, ZNF264, ZNF721, ZSCAN18
